Set: Utility neurodevelopmental childhood onset pluripotent, PMC5012159 (Table1)
Species: Homo sapiens
Database: Enrichr library Table Mining of CRISPR Studies
Study: PMC5012159
Set type: hits from tables of published CRISPR screens

Genes (14):
- ABCD1 (ATP binding cassette subfamily D member 1)
- ARSA (arylsulfatase A)
- ATM (ATM serine/threonine kinase)
- CACNA1C (calcium voltage-gated channel subunit alpha1 C)
- FMR1 (fragile X messenger ribonucleoprotein 1)
- FXN (frataxin)
- GBA1 (glucosylceramidase beta 1)
- HPRT1 (hypoxanthine phosphoribosyltransferase 1)
- HTT (huntingtin)
- NPC1 (NPC intracellular cholesterol transporter 1)
- SCN1A (sodium voltage-gated channel alpha subunit 1)
- SMN1 (survival of motor neuron 1, telomeric)
- STXBP1 (syntaxin binding protein 1)
- UBE3A (ubiquitin protein ligase E3A)
